Organism: Mus musculus
Source: Enrichr library SysMyo Muscle Gene Sets
Set type: genes differentially expressed in disease samples or models against controls
Resource: http://sys-myo.rhcloud.com/

Down-regulated or lower (138):
1110002E22Rik, 1700066J03Rik, 2310005A03Rik, 2310043M15Rik, 2810002D19Rik, 4930430O22Rik, 9130008F23Rik, 9430002A10Rik, Adam19, Adrb2, Agap1, Ago2, Aknad1, Alpl, Ankrd2, Apex1, Aqp1, Arhgap28, Atp10d, Atp11b, AV039307, Bcat1, Bzw2, C030034I22Rik, Cables2,
Cadm4, Cbr2, Ccdc8, Ccdc86, Ccn4, Ccnd1, Ccnd2, Cd44, Cdk2, Cfdp1, Chst1, Clcn3, Clcn5, Clic4, Col18a1, Col4a1, Comp, Ctnnd1, Dhrs7c, Dst, Eef2, Elovl6, Epb41l3, Ephb3, Erbb3,
Esyt1, Fam3c, Fam72a, Fhad1, Foxf2, Galnt18, Gap43, Gatm, Gjc1, Glipr2, Gm17344, Hmg20b, Ifrd2, Igf2, Igf2bp2, Igfbp2, Itga6, Kcnk2, Klrb1c, Krt24, Lce1b, Macir, Mapk6, Ebf3, Mat2a,
Mcf2l, Mcu, Mex3b, Mid1ip1, Mylk4, Nat1, Ncoa7, Nek4, Neu2, Nfe2l1, Nnmt, Npm3-ps1, Nrap, Nudcd3, Parm1, Pbx3, Pcsk9, Phgdh, Piezo1, Plet1, Plk2, Ppm1l, Prkca, Ptgs2, Rassf3,
Rcc2, Reep1, Rnf151, Rnf222, RP23-425N12.2, Rpl13a, Rraga, Rrp15, S1pr3, Scd1, Serpinb9b, Sh2b3, Shc3, Shmt2, Slc7a1, Slc7a5, Slf2, Smn1, Sparcl1, Spata2, Spred1, Steap1, Svep1, Tacc2, Tead2,
Thg1l, Tm7sf2, Tmem120b, Tmem47, Tmem87b, Top1mt, Tram1l1, Trim35, Yars1, Zfp282, Zfp365, Zfp668, Zfp704

Set: MGS1004 Murine C2C12 myotube 144h diff v 96h diff GSE16992
Study: GSE16992
